# CPC012 HA1E 6H-BRD-K03736784-10.0

Organism: Homo sapiens
Source: Enrichr library LINCS L1000 Chem Pert
Set type: genes differentially expressed after treatment with a drug or compound
Resource: https://clue.io/

Up-regulated or higher (105):
APOE, FGFR3, AP2S1, NPDC1, CA4, TBC1D1, UBE2C, LAMA1, ZZEF1, AP1S1, DNASE2, RETREG2, FOXC2, LGALS3BP, CEP104, BSPRY, CDH3, FNBP1, ACKR4, KDM2A, NEUROG3, KIAA0040, IFT74, ATP6V0A1, TCP10L3,
WASHC4, ALG12, KDM5B, CHMP3, TLK1, NCAPD2, ALDH3A2, OGFOD1, RRN3, ATP8B2, NUP42, FRMPD1, TMEM106C, TFDP1, MARS1, DICER1, ZNF10, HSPG2, NR4A3, RARB, NREP, DTNA, HSPH1, DDX28, HAVCR1,
EHD2, NRIP2, GAPDH, PCDH7, MNAT1, SUV39H1, NRG1, ELAC2, HUNK, TAF4, PMEPA1, TGFB2, NOS2, ZZZ3, CSNK1G1, GNA15, AURKA, HUS1, IFT81, LSM14A, ITGB4, MAB21L1, ITPR1, KLHL26, EID1,
C5, HSP90B1, NRIP3, IL22RA1, MELK, ANK1, TADA3, SYNRG, ABI2, PODNL1, CRK, RBFOX1, AFF1, TRPM3, KCNAB1, CD44, PKLR, PATJ, NRXN1, PRKCI, AKAP8L, ITGBL1, PARD3, ADH5, ITPR3,
NR3C1, IFT20, IL27RA, C6orf62, GDI2

Down-regulated or lower (80):
ABCA2 AGL AHNAK AICDA AKAP13 ALDH3B1 AP1M2 APBB2 APOA1 APOC4 AQP1 ARHGAP25 ARID5B ASGR2 ATG3 ATN1 ATXN7L1 AZI2 BABAM2 BCAT1 BCR BNIP3L BRCA2 CACNB1 CAPRIN2
CARMIL1 CCN2 CDC40 CEACAM5 CEBPB CENPM CETN2 CHD4 CIB2 CLDN7 CRYZ CSH1 CUL9 CYP2A7P1 DDX3X DEPDC1 DHX29 DMAC2L DNAJC22 DNASE1L1 DRAM1 DUSP3 DYNC2LI1 EEF1D EGOT
EIF2B4 EML4 EPHA3 FAM234B GADD45A GNL3L HMGN4 HPCAL4 HRK HSD17B11 HYOU1 KAZN KCTD5 LYRM1 MAPKAPK2 MVB12B NR1H2 NUS1P3 PC PPP2R5D RAB27A RAC2 RBM6 RECK SH3BP5
SLC75A1 SMNDC1 TP53BP1 WDR26 ZNF821
